Silenced gene: ADH5
Species: Homo sapiens
Database: CM4AI KOLF21J CRISPRi Gene Perturbation Atlas, Harmonizome

Up-regulated genes (181):
CLEC14A, KCNK9, SIX6, CTNNBL1, SLC15A2, HPGDS, GSC2, ZNF804A, OTP, BSX, SLCO2B1, PDXDC1, NTN5, OOSP1, FAM180B, FGF16, CST7, THEM5, TMPRSS11A, EXOC1L, TMEM40, COXFA4L3, FAM209A, MLLT6, ABCA10,
RPL10A, DNAAF8, NMUR2, ALLC, INSRR, SPTSSB, LRRC25, PRM1, SCN2B, IRX4, PANO1, GALNT15, ACCSL, HHIPL2, OAZ3, SLC2A5, CFHR3, CPA3, SLC10A6, TAS2R43, CYP21A2, TRARG1, SPAM1, NAP1L1, TCF7,
IL33, PTCRA, ZG16, ART4, CATSPERH, SMCO1, AMDHD1, CLEC5A, CBLN3, GABRD, GOLGA8N, IL10RA, TMEM156, FPR1, PITX2, ZNF593OS, NRGN, CYTH4, DCTN5, TMEM176A, PTGER1, MYEOV, SERINC4, UGT2A1, ALDH1A1,
UBXN8, ANXA10, CLEC19A, ANKRD34A, MLC1, SLCO1C1, HSPA6, MRTO4, FIMP1, CRYBA1, ZPLD1, SMG1, SMAD2, HSF4, SLC7A5, CMTM5, PNMA6F, NKPD1, ANKRD40CL, IL25, OR2AG1, PTGDR2, HHATL, GBX1, TNFRSF13B,
ZNF474, NUTM2F, EXO5, TSPAN16, RIBC1, PHC3, TAS2R5, DPPA3, PRR22, GMCL2, MPIG6B, ARX, IGF2, PIWIL3, SLC6A17, SLC10A5, GCM2, LY6G6F, LMX1A, ZNF714, PSG9, LRRC31, DLX4, MDGA1, CITED4,
RC3H1, CDKN2B, PGA5, TLCD2, C18orf63, TGIF2, NT5DC4, PI16, CYLC1, HSD17B13, HHLA2, PRR35, DNAI1, AMBN, GJB3, KLHL33, HIBADH, DSPP, STKLD1, SPATA31G1, ITIH2, TRAFD1, EMP1, SYNGR4, C1QTNF9,
NCR3, DNAAF6, CCDC195, CNTN2, SLC23A1, CCDC117, COX7A1, TSPAN18, FRK, FCMR, PPP2R2C, BDKRB1, SYNE3, HSPB6, FAM161A, SPDYC, EZH1, FAM186A, SLC2A7, ESAM, EIF3D, GOLGA8M, DORIP1, TMEM238L, PLXNB3,
SOX1, DNAJB6, PCDHGA2, HORMAD1, TBPL2, ARRDC4
